Gene list: CPC008 HT29 6H-ncgc00182378-01-10.0
Species: Homo sapiens
Database: Enrichr library LINCS L1000 Chem Pert
Set type: genes differentially expressed after treatment with a drug or compound
Resource: https://clue.io/

Up-regulated or higher (37):
DDX4, CLU, CDHR1, AMT, CEP97, NR0B1, ALDOB, AURKA, CCR9, ERGIC3, NRIP1, HSP90B1, ANKRD12, CD81, BNC2, IGHM, SH3BP5, SMC1A, RITA1, EP300, ERLIN1, INVS, B3GALT1, ADH5, PTK2B,
RFX1, PROS1, OR10J1, AMZ2, MIA2, CLN3, RNF34, NR0B2, PHGDH, CA12, DICER1, ZNF586

Down-regulated or lower (10):
TP53BP1, PLCB3, ARID3B, GABBR2, ACSF2, CRYGA, AURKA, GFPT2, TMCO1, INO80B
